Gene set: practolol-5664
Species: Homo sapiens
Database: Harmonizome dataset CMAP Signatures of Differentially Expressed Genes for Small Molecules
Set type: small molecule perturbation
Association: gene-small molecule associations by differential expression of gene following small molecule perturbation
Measurement: gene expression by microarray

Increased expression (96):
- ACTN2 (actinin alpha 2)
- ADAM22 (ADAM metallopeptidase domain 22)
- ADAM8 (ADAM metallopeptidase domain 8)
- APOBEC2 (apolipoprotein B mRNA editing enzyme catalytic subunit 2)
- ARPP21 (cAMP regulated phosphoprotein 21)
- BATF3 (basic leucine zipper ATF-like transcription factor 3)
- BUB1 (BUB1 mitotic checkpoint serine/threonine kinase)
- CACNG1 (calcium voltage-gated channel auxiliary subunit gamma 1)
- CACTIN (cactin, spliceosome C complex subunit)
- CARTPT (CART prepropeptide)
- CBL (Cbl proto-oncogene)
- CCL2 (C-C motif chemokine ligand 2)
- CD1C (CD1c molecule)
- CDA (cytidine deaminase)
- CHAT (choline O-acetyltransferase)
- CHST8 (carbohydrate sulfotransferase 8)
- CMKLR2 (chemerin chemokine-like receptor 2)
- CNTNAP2 (contactin associated protein 2)
- COL14A1 (collagen type XIV alpha 1 chain)
- CR1 (complement C3b/C4b receptor 1 (Knops blood group))
- CRYBG2 (crystallin beta-gamma domain containing 2)
- CTNS (cystinosin, lysosomal cystine transporter)
- CYP2B6 (cytochrome P450 family 2 subfamily B member 6)
- DCTN2 (dynactin subunit 2)
- DGCR2 (DiGeorge syndrome critical region gene 2)
- DNAI4 (dynein axonemal intermediate chain 4)
- DNMT3A (DNA methyltransferase 3 alpha)
- DOCK6 (dedicator of cytokinesis 6)
- EGF (epidermal growth factor)
- ETV1 (ETS variant transcription factor 1)
- ETV6 (ETS variant transcription factor 6)
- EVI2B (ecotropic viral integration site 2B)
- FGF18 (fibroblast growth factor 18)
- FHL1 (four and a half LIM domains 1)
- FOXO4 (forkhead box O4)
- FUT6 (fucosyltransferase 6)
- GADD45G (growth arrest and DNA damage inducible gamma)
- GAMT (guanidinoacetate N-methyltransferase)
- GLRA2 (glycine receptor alpha 2)
- GNAT1 (G protein subunit alpha transducin 1)
- GPR21 (G protein-coupled receptor 21)
- GRIK5 (glutamate ionotropic receptor kainate type subunit 5)
- GYPC (glycophorin C (Gerbich blood group))
- HAP1 (huntingtin associated protein 1)
- HFE (homeostatic iron regulator)
- HOXB9 (homeobox B9)
- HYAL3 (hyaluronidase 3)
- IFNA17 (interferon alpha 17)
- IGLJ3 (immunoglobulin lambda joining 3)
- IL15 (interleukin 15)
- IL1R1 (interleukin 1 receptor type 1)
- INPP4A (inositol polyphosphate-4-phosphatase type I A)
- KHDRBS3 (KH RNA binding domain containing, signal transduction associated 3)
- KIF17 (kinesin family member 17)
- KRT2 (keratin 2)
- LAMC2 (laminin subunit gamma 2)
- LDLRAD4 (low density lipoprotein receptor class A domain containing 4)
- MARS1 (methionyl-tRNA synthetase 1)
- MPP3 (MAGUK p55 scaffold protein 3)
- MST1 (macrophage stimulating 1)
- MZF1 (myeloid zinc finger 1)
- NDRG2 (NDRG family member 2)
- NMT1 (N-myristoyltransferase 1)
- NRXN3 (neurexin 3)
- PCSK6 (proprotein convertase subtilisin/kexin type 6)
- PIP5K1B (phosphatidylinositol-4-phosphate 5-kinase type 1 beta)
- PLCB1 (phospholipase C beta 1)
- PLK3 (polo like kinase 3)
- PRDM1 (PR/SET domain 1)
- PRKCA (protein kinase C alpha)
- PTPRM (protein tyrosine phosphatase receptor type M)
- RAB40AL (RAB40A like)
- RAPGEF1 (Rap guanine nucleotide exchange factor 1)
- RECQL5 (RecQ like helicase 5)
- RGS5 (regulator of G protein signaling 5)
- RSPH14 (radial spoke head 14 homolog)
- RXRB (retinoid X receptor beta)
- SLC1A4 (solute carrier family 1 member 4)
- SNTB2 (syntrophin beta 2)
- STK17A (serine/threonine kinase 17a)
- STS (steroid sulfatase)
- TAS2R1 (taste 2 receptor member 1)
- TAS2R9 (taste 2 receptor member 9)
- TBL1Y (transducin beta like 1 Y-linked)
- TIMP3 (TIMP metallopeptidase inhibitor 3)
- TK2 (thymidine kinase 2)
- TONSL (tonsoku like, DNA repair protein)
- TP53AIP1 (tumor protein p53 regulated apoptosis inducing protein 1)
- TRPM1 (transient receptor potential cation channel subfamily M member 1)
- TSSK2 (testis specific serine kinase 2)
- UCP3 (uncoupling protein 3)
- URB1 (URB1 ribosome biogenesis factor)
- VLDLR (very low density lipoprotein receptor)
- ZMAT4 (zinc finger matrin-type 4)
- ZNF214 (zinc finger protein 214)
- ZNF37BP (zinc finger protein 37B, pseudogene)

Decreased expression (99):
ABHD18, ACTL8, ADGRG2, AGMAT, ALS2CL, AMH, AMPD2, ANKRD13C-DT, B3GNT4, BAK1, BMP4, C1orf105, CASP3, CASS4, CCDC25, CCNO, CCP110, CCZ1B, CFD, CHST2, CLIP4, CNKSR1, CUEDC1, CYP2R1, DGAT1,
DOCK1, DRD1, EDAR, EPB41L5, EVPL, FARP2, GBP2, GNE, GNL1, GSTA4, H2AC14, HDAC11, HERC6, HOXA4, HPN, IFT54, IGFBP6, KAT2A, KIAA0319L, KLF2, KLF7, LOC642236, LONRF3, LOXL1, LRRC61,
LTC4S, NALF1, NES, NOS1AP, PDE6C, PDK4, PGR, PHLPP1, PIGL, PIP4K2B, PLEKHO1, POLL, PPP4R3B, PRELID3A, PRODH, PSTPIP2, RAB3D, RNF125, RNF39, S100A2, SCD5, SCN1B, SH3GLB2, SOX12, SP1,
SPINK5, TAOK1, TAP1, TASL, TBR1, TDRD12, TFAP4, TM6SF1, TMEM212, TREM1, TRIM25, TRIP11, TRPC4AP, UBTD1, UNC119, USP27X, VASH2, VAV1, ZBTB38, ZNF408, ZNF767P, ZNF804A, ZNF816, ZNF862
